# TIMM10B

Organism: Homo sapiens
Source: CM4AI KOLF21J CRISPRi Gene Perturbation Atlas, Harmonizome

Up-regulated genes (228):
ABCC11, ACTL10, AGBL4, AGT, AKR1C2, AKR1D1, AKR7L, AMN, ANGPTL8, ANKRD34A, AQP8, ARHGAP1, ARHGEF28, ATOH8, ATP2B3, AZIN2, BIRC7, BRIP1, BTN1A1, C1orf87, C6orf58, C8orf48, CABCOCO1, CABP4, CAMK2A,
CATSPERD, CATSPERH, CBFA2T3, CBY2, CCL15, CCN5, CCR8, CD300A, CDHR5, CELA3B, CER1, CFAP276, CHRD, CHRNB3, CHST5, CHST6, CISH, CLDN5, CLXN, COG4, COL11A1, COP1, CPLX1, CRABP1, CRIP1,
CSTA, CSTL1, CTRB2, CX3CL1, CXCL17, CYP2C8, CYP3A43, DAPL1, DENND2C, DHRS2, DLL3, DLL4, DNAJB7, DRC5, DRD3, DUSP1, EFCAB9, ENDOU, ENGASE, ERAP2, ERVW-1, ESPNL, FAM9A, FCMR, FGFR3,
FNDC9, FSCN2, FUT3, GCOM1, GDPD3, GDPD4, GFI1B, GJC2, GLIPR1, GLYATL1B, GPR85, GPRASP3, GRAPL, GSDMC, GTF2IRD2, GTSF1, GUCY1A1, H2AC8, H4C1, HAMP, HIP1, HLA-B, HLA-DPA1, IL16, IL1R2,
IL2RG, IL9R, INTS6, IQSEC1, ISM2, ITGA10, ITGAL, KCNK2, KLHL6, KRTAP12-2, LBR, LCN12, LGALS2, LPA, LRRC43, LRRK2, LTB4R2, MAGIX, MAP1A, MARCHF5, MED18, MEIG1, MELTF, METTL16, MIER2,
MMP24OS, MS4A14, MX2, MYH13, MYPN, NBPF3, NEURL1, NLRP14, NLRP6, NPIPA8, NSFL1C, NUDT16, NXPH2, OLIG1, OOSP4B, OR52N5, OR56A4, PADI1, PAGE2B, PALMD, PATE1, PAX6, PCDHGA7, PCLAF, PIK3C2G,
PLEK2, PLGLB2, PNMA5, POF1B, PPM1D, PPP1CA, PRB1, PRB4, PRPF6, PSCA, RAB7B, RAD21L1, RASD2, RFC4, RHNO1, RIC1, RIIAD1, RNF183, RNF227, RPS26, RSAD2, RTL5, SAP30, SCGN, SCN2B,
SETD4, SFTPB, SGCD, SIGLEC16, SLC13A2, SLC22A11, SLC28A3, SLC2A9, SLITRK1, SMIM15, SMIM45, SPEGNB, SPI1, SPINK1, ST18, STAT4, STEAP4, STIP1, SUGP1, TAFA3, TBPL2, TCN1, TES, TEX46, TEX52,
THOC5, THPO, TMEM213, TMEM217, TMEM86B, TNFSF13, TNS4, TOB1, TOPAZ1, TRAF3IP3, TRPC5OS, TSPYL4, TUBGCP6, UBN2, UBXN2A, UCP3, UNC5B, WFDC11, WNT8A, XCR1, ZBED6, ZDHHC4, ZMYND15, ZNF436, ZNF454,
ZNF804A, ZNF831, ZSWIM4
